Organism: Homo sapiens
Source: Enrichr library Sciplex Drug Perturbation Signatures 2025
Set type: genes differentially expressed after treatment with a drug or compound
Resource: https://jaspar.elixir.no/

Up-regulated or higher (498):
YWHAZ, FAM168A, MED23, TGOLN2, MRPS21, TACC1, RAB11A, PSMA7, NR2F2, ST3GAL2, TNKS2, CLPTM1, FOXK2, BAZ1B, DHCR24, AFF1, TBL1X, CLIC1, PDCD10, VIM, WDR83OS, SLC25A1, CDK6, TACC3, HNRNPH1,
USP32, FARS2, ACYP2, CPE, ACTN1, ARHGAP21, ASPM, UBR4, MEF2C, STK40, ATOX1, GPBP1, RPS9, DYNC1H1, STK38, CRY1, ZNF440, PNPT1, ACACA, DST, ZCCHC7, BRF1, FANCB, PPP4R3A, FDFT1,
PTPN2, FUBP3, MAP2K1, TRIM24, NPIPB4, CAPZA1, DCLRE1C, KPNA4, TRAPPC8, RAPGEF1, LCORL, MFSD12, ESYT1, TNPO3, DNAJC6, PNISR, CMC2, XKR3, CSDE1, TNRC6C, NUP153, SLC2A13, INTS6, MLH1, ATP13A1,
RHOA, RPS21, RPL32, STON2, ST8SIA6, EPS15L1, TOP2B, VPS35, CCNK, XPC, CBR4, MZF1, KIDINS220, GALNT2, MUSK, MLEC, SNX4, HBG2, PDS5A, EIF2AK4, DNAJC7, RPL23A, KDM4C, TRIM44, ATG7,
MTHFD1L, CR1L, KIAA0319L, GTF3C1, LIN9, TPR, SETD2, RAB31, EHBP1, MACF1, DHCR7, R3HDM1, STX12, ZHX1, NETO2, WDR59, EEF2, ZFC3H1, GRIN2D, UTP20, CD47, YWHAE, LDHA, ARL8B, RPS2,
ATP1A4, CCT7, TOP2A, RPL27, PRKCI, VCP, ANKRD36C, CFLAR, RPS19, SENP5, HEXA, RAB11FIP3, GCLM, ADAMTS14, CLEC16A, PARP1, ARHGEF2, SEMA3A, ASAP1, DFFA, EPHB6, SNX9, DMTF1, LDLR, KAT6A,
BUB1, XXYLT1, OXSR1, RLF, NAA11, CNKSR3, LTAP1, ELOVL5, CARM1, ACTR3B, FDPS, GOLIM4, PCM1, UBE2K, PPP1R10, DDB1, STAG2, ABHD18, CRK, LRP10, MTG2, ZC3H14, EEF2K, SLC16A1, HSP90AA1,
QRICH1, FOXRED2, TNFRSF1B, CFAP251, PPIH, MRPS25, RESF1, NUP62, CDC42BPB, USP53, RYBP, OSBPL3, CPED1, CA12, ZNF106, MAML3, CEP85, NMU, MAP4K3, DROSHA, PRKAR1B, DIS3L2, BAZ2A, FHIT, TFAM,
DPP9, RPLP1, TFRC, RAB3GAP1, FBXW7, GPATCH8, RAB3GAP2, MYO19, COMT, ZSCAN29, NUFIP2, MAP7D1, SPAST, GALNT11, DCAF7, DDX10, NUP188, NACA, PCSK6, DMXL2, AKR1B10, OXNAD1, RO60, ETV5, MPP2,
XPO1, ANGPT1, COMMD10, AMFR, RNF145, ABCC5, COX7C, ELF2, ASH1L, MTREX, ANKRD17, ALG8, LSM8, ZNF655, DYNC2I1, RNF10, TBC1D9B, HUWE1, TM2D1, RAB27A, P4HA1, DKC1, NFATC3, PRKCB, TET3,
TARS1, HSD17B4, SMARCC1, TLN1, TM9SF4, RFX3, CDC14A, KIF2A, KCNQ5, F8, CHORDC1, RPL37A, FBXO11, IMMP2L, TUBB, COLGALT1, DDX17, LARP1, MTDH, PRRC2A, SMUG1, RPLP0, RNF103-CHMP3, HOMER2, ZSWIM6,
DARS2, SOS1, DCAF6, SEC24C, GNS, LRBA, BCLAF1, BPTF, UBE3A, PDSS2, NUP42, ZCCHC8, YARS2, RSRP1, USP20, ATP6V0A2, PDCD11, E2F3, NUP133, MRTFB, UBE2I, NBEAL1, KRT8, SMARCA4, TPST2,
HSP90AB1, DICER1, HSP90B1, RNFT2, H2AX, DMXL1, TMEM120B, SUGP2, NUP214, GLG1, R3HDM2, RPL12, HMGA1, PUS7, ANP32A, ELOF1, ASXL2, OGA, CSNK2A2, GPBP1L1, ARHGAP6, PIK3C2A, RBBP6, DIAPH1, BCL2L13,
TOP6BL, DCTN4, CEP350, ZNF24, AKR1C2, TENT5A, CLCN3, BCAP29, NASP, FAM171A1, KRT18, PTBP3, GRB2, EIF3D, LONP2, MTHFR, HBG1, DOK7, CPEB4, CSTPP1, NFX1, SLC20A1, TMEM168, PDIA3, LMAN2,
NME1, MAPKAPK2, NAPG, OAZ1, PIGL, SENP7, NCOA2, FTH1, STXBP5, RPRD2, APLP2, AARS1, CANX, TBPL1, DNAJC11, MSN, LYRM4, PSMA1, ABI2, RHOBTB3, NRIP1, LRRC4B, TRA2A, CNTNAP2, BICD1,
TMEM69, EIF2S2, ERBIN, PPP1R9B, ENDOD1, ENOSF1, MYADM, POLK, ANKRD27, DCHS2, ITGB1, CXXC5, ZC3H13, TARBP1, PRKCA, ACSS2, EIF3A, SMC5, BHLHE40, TMEM59, SPPL2A, SRSF10, PHTF1, POLR2E, DARS1,
HPCAL1, PRP4K, ATP2B1, RORA, UQCRH, NDUFV3, SLC71A2, RNF24, CREB3L1, RNF19A, SDHB, ARHGEF12, STT3B, XPO6, TAF11, RUSC2, SLC25A37, ZNF346, RPS29, TFCP2, HEATR1, GLIS3, PRPF40A, SBNO1, LRPPRC,
TTC3, NCAM2, MMAB, ACTN4, ISG20L2, TRIP12, RPS5, ZMYND8, NIPBL, HYOU1, MTMR9, POTEF, KIF5B, GOLGA4, PSMB2, UBAP2, TMBIM6, DAB2, GOLGA3, GATA2, NLK, ATP5F1B, LIMS1, RBM33, OXCT1,
SPATS2L, QSER1, UBE2S, AKAP1, MCF2L2, RAP1B, ASXL1, RPL9, ICE2, SPG7, TNFAIP8, PPME1, LPCAT3, ACD, GNAQ, NUDT4, STAT3, ALKBH5, RAB10, CCT4, GALNTL6, SCD, PRKDC, BUD23, FAM120C,
MAN1A1, ANAPC16, ZNF398, BRWD3, LOC112694756, GTF2H1, THRAP3, CALR, PLD3, PSEN1, RPS3, SLCO2B1, RHBDD2, GRB10, KCNK1, SQLE, GSE1, CDCP1, RICTOR, LONP1, PDE4D, DNPEP, PRDX5

Down-regulated or lower (500):
AAGAB, AAK1, ABHD3, ABL1, ACBD6, ACIN1, ADD3, ADGRV1, AFG2A, AGAP1, AGO3, AGPAT4, AHCYL2, AMBRA1, ANKS1A, ANO10, ANO6, ANP32B, ANTXR2, ANXA2, AP3B1, AP3M1, ARHGAP11B, ARHGAP15, ARID1B,
ARID2, ARID4B, ARIH1, ARL15, ARPC1B, ATAD2, ATAD2B, ATAD5, ATF5, ATF7IP, ATP2A2, ATP6AP1, ATXN2, ATXN7L1, B3GALNT2, BACH2, BAIAP2L1, BAZ1A, BAZ2B, BCOR, BCR, BIRC6, BLTP2, BLVRB, BMAL2,
BMPR1A, BNIP3L, BOLA3, BRAF, BRIP1, BSG, CANT1, CAPRIN1, CASK, CCAR1, CCDC47, CCDC91, CD2AP, CDC27, CDC42BPA, CDC42SE2, CDC45, CDIN1, CDK13, CDK19, CDYL, CEP192, CERS6, CHCHD3, CHD8,
CHST11, CKAP2, CLASP2, CLIC4, CLIP1, CLNS1A, CLOCK, CMTM4, CNOT1, CNOT4, COA1, COG5, COMMD1, COPB2, CPSF1, CREB3L2, CREBBP, CRKL, CTBP2, CTCF, CTNNA1, CUL1, CUL2, CUL3, CYB561,
CYRIB, DDHD1, DDX46, DEAF1, DENND5A, DIXDC1, DMD, DNAJC1, DNAJC9, DNM1, DNMT3B, DOCK2, DOCK9, DPM1, DPP8, DSTYK, DTNBP1, ECPAS, EFTUD2, EHMT1, EIF2AK1, EIF2B3, EIF3H, EIF4B, EIF4G3,
ELL2, ELOVL6, ENO1, ENPP3, EPAS1, ESR1, ESRRB, ETF1, ETV6, EZH1, FAAP20, FAF1, FAM114A1, FAM117A, FAM133B, FAM135A, FAM13A, FAM20B, FAM222B, FBXL13, FBXL17, FBXW11, FCHO2, FCHSD2, FER,
FGD6, FGGY, FNBP4, FOXP1, FTO, FUT8, FZR1, GABRG3, GALK2, GATAD2B, GBE1, GCLC, GFPT1, GGA3, GIGYF2, GINM1, GIPC1, GLYR1, GMDS, GNGT1, GNPDA1, GOLGB1, GOLT1A, GORASP2, GPHN,
GPR158, GRAMD1A, GSPT1, GSTCD, GTF2H3, GTF3C2, GYS1, H1-10, HADHB, HAUS8, HDAC3, HDAC8, HECTD1, HECTD4, HELZ, HERC4, HIP1, HNRNPR, HNRNPU, HOMER1, HS2ST1, IDE, IGBP1, IGF2BP2, IGF2BP3,
IL27RA, INSIG1, IPMK, IPO7, ITCH, ITFG1, ITGB3BP, JADE1, JMJD1C, KDM1B, KDM2A, KHDC4, KIF13A, KIF2C, KIZ, KLHL22, KMT2C, KPNB1, LARP4B, LBR, LETMD1, LRIG2, LUC7L, MAD1L1, MAP3K20,
MAP4K4, MAP4K5, MAPK1, MARCHF3, MARCHF6, MBD5, MCM4, MCPH1, MCU, MDK, MECP2, MED12, MED13L, MED27, MEIS2, METTL15, METTL2A, MFN2, MFSD11, MICU2, MIDEAS, MINDY2, MIPOL1, MITF, MKLN1,
MOB3B, MON2, MPZL1, MRPL37, MRPL48, MRPS27, MRTO4, MSI2, MTFR1, MTOR, MXI1, MYB, MYDGF, MYO1D, MYO3B, NAA25, NAA35, NCALD, NCKAP1, NCOR2, NEDD4L, NFAT5, NFATC2IP, NFIA, NFIB,
NIBAN1, NOL10, NOL9, NR2C1, NSD3, NT5C3A, NT5DC3, NUP210, NUP35, NVL, OLA1, ORC5, OSBPL8, OSBPL9, PAFAH1B1, PAN3, PARP4, PARPBP, PCCA, PCDH9, PCED1B, PCSK7, PELI1, PFKFB3, PHACTR4,
PHC3, PHF12, PHF20, PHF3, PHKB, PHTF2, PHYKPL, PI4KA, PICALM, PIEZO1, PIK3R4, PIP4K2A, PITPNA, PLCB1, PLEKHA5, PMEPA1, POLA1, POLA2, POLE2, PPIB, PPIP5K2, PPP2R5E, PPP4R1, PRNP, PRR14L,
PRR16, PSMD14, PSMD5, PTCD3, PTEN, PTPN7, PTTG1IP, PUM1, PUM2, QKI, RAB21, RAB5A, RABGAP1L, RANBP1, RANBP9, RAPGEF2, RASSF3, RBBP4, RBFOX2, RBL1, RBPJ, RC3H1, RELN, RERE, REST,
RFWD3, RFX2, RHBDD1, RHOT1, RNF149, RNF216, RNF38, RPL5, RPS18, RPS20, RRM1, RRP1B, RSBN1L, RTN4, SAE1, SAMD4A, SAMSN1, SBF2, SCAF4, SCAI, SCFD1, SCMH1, SDCCAG8, SDHAF3, SEC24D,
SEC31A, SERF2, SERGEF, SERINC5, SFXN5, SH2B3, SHQ1, SIK3, SIPA1L1, SKIC3, SLC10A7, SLC12A6, SLC20A2, SLC25A21, SLC25A42, SLC2A1, SLC30A6, SLC35F2, SLC37A3, SLC3A2, SLC9A1, SLC9A8, SMAD2, SMAP1, SMC6,
SMG6, SMIM44, SNAP29, SND1, SNX13, SNX3, SPAG9, SPATS2, SPG11, SPIRE1, SREBF2, SRP72, SRRM2, SSBP4, ST6GAL1, STAT5B, STRIP2, STXBP1, TAB3, TANC2, TAOK1, TBC1D4, TBCA, TBL1XR1, TCF12,
TESK2, TET1, TFDP2, TFR2, THOC2, TJP1, TMEM135, TMEM245, TNPO1, TNPO2, TNRC18, TNRC6A, TOM1L1, TOM1L2, TOP1, TPGS2, TPX2, TRAM2, TRAPPC12, TRIM33, TROAP, TRPS1, TUBA1C, TXNL1, TYK2,
UBA6, UBC, UBE2E1, UBE2L3, UBE2Z, UBR3, UBR5, UBTF, UBXN7, UCHL5, UCK2, UGDH, UHRF1, UIMC1, UNKL, USP15, VAPB, VEZT, VKORC1L1, VPS37A, VPS54, WARS1, WDR44, WDR7, WWC2,
WWOX, XPR1, XRN1, XYLB, YIPF4, YME1L1, YWHAG, ZDHHC14, ZEB2, ZFAND3, ZFPM2, ZFR, ZFYVE28, ZMYM4, ZNF207, ZNF260, ZNF280D, ZNF3, ZNF318, ZNF367, ZNF586, ZNF592, ZNF638, ZNF789, ZZZ3

Gene list: K562 VELIPARIB 10UM 24H
